Organism: Mus musculus
Source: Enrichr library RNAseq Automatic GEO Signatures Mouse
Set type: genes differentially expressed between conditions of a GEO RNA-seq study

Up-regulated or higher (250):
4930522L14Rik, Abat, Abca5, Acp3, Adgrl2, Aff1, Akr1c19, Aldh1a7, Aph1c, Arhgef26, Art2b, Asah1, Atf6, Atox1, Atp5me, Atp5mf, Atp5mg, Atp5mk, Atp6v1f, B3gnt8, Bex1, Bex4, Bnip3, Brap, Btbd7,
Cadps2, Cant1, Casp3, Ccdc91, Ccdc93, Ccr1, Cdkl5, Cdyl2, Cfap418, Cfap77, Cftr, Chmp1b, Cish, Clgn, Cltrn, Cnpy4, Col4a5, Cops9, Cpe, Crim1, Ctla2a, Ctla2b, Ctse, Cyp2r1, Cysltr2,
D430019H16Rik, D630039A03Rik, Dctd, Dctn5, Ddi2, Ddx6, Dhx29, Dnajc3, Dynlt1-ps1, Emp2, Enox2, Enpp2, Enpp4, Erhrt-ps, Etnk1, Evi2, Fat1, Fcor, Fem1b, Fndc3a, Fndc4, FUT10, Garre1, Gatm, Gchfr,
Gm10076, Gm10108, Gm10163, Gm10177, Gm10382, Gm12481, Gm12696, Gm13092, Gm13378, Gm14494, Gm15427, Gm15446, Gm15500, Gm16867, Gm20458, Gm2830, Gm3650, Gm4149, Gm4332, Gm5874, Gm6565, Gm7889, Gm8116, Gm8355, Gm9830,
Gosr2, Grhl1, Gvin1, Gvin3, Havcr2, Hba-a1, Hbb-bt, Hes1, Hpgd, Hpgds, Hsd11b1, Htr1b, Id2, Ifi202b, Impact, Ipo7, Itgb3, Itpka, Lats1, Lrtm2, Ly6d, Ly75, Malt1, Map10, Mdk,
Mrpl48, mt-Atp6, mt-Atp8, mt-Nd4l, mt-Nd6, Ndufa3, Nphs2, Or51ai2, Pam, Pam16l, Parp14, Pcdh7, Pcna-ps2, Pcsk5, Pebp1, Phaf1, Pkia, Polr2k, Prkcb, Prune2, Ptpn4, Rab17, Rapgefl1, Rbm45, Rbpj,
Rnasek, Rnf185, RP23-145I16.3, Rpl17, Rpl17-ps8, Rpl23a, Rpl26, Rpl27-ps3, Rpl28-ps1, Rpl31-ps8, Rpl35a, Rpl35rt, Rpl36, Rpl36a, Rpl37, Rpl37a, Rpl37rt, Rpl38, Rpl39, Rpl41, Rpl5, Rplp0, Rps12l1, Rps13, Rps15a,
Rps19, Rps21, Rps24, Rps25, Rps26, Rps27, Rps27rt, Rps28, Rps29, Rubcnl, Rwdd4a, S100a4, Saraf, Sardh, Scd1, Selenos, Sem1, Septin2, Septin3, Serpinb8, Shoc2, Sik1, Slc28a2b, Slc33a1, Slc39a1,
Slc40a1, Slc4a1, Snrpc, Son, Sp140l1, St3gal3, St6galnac1, Stk35, Sulf2, Sult1a1, Sytl2, Sytl5, Tacr1, Tcf15, Tfcp2l1, Tfrc, Tma7, Tmed5, Tmem106b, Tmem258, Tmem87a, Tnfsf10, Tnrc6a, Trim12a, Trim30b,
Trim30d, Trim34a, Trim5, Tsc22d1, Ttbk2, Ttll7, Tyw5, Uba6, Ugt1a9, Uqcrh, Usf3, Usp50, Usp54, Vbp1, Vsir, Wdfy1, Wdfy4, Xlr3b, Zbtb11, Zcchc12, Zfp334, Zfp354c, Zfp738, Zfp763, Zzz3

Down-regulated or lower (250):
1700020L24Rik 4930518I15Rik A4galt Abcb6 Abl2 Acadl Acss2 Adap1 Adgrg3 Adgrg6 Adnp Akt1 Albfm1 Als2 Ankrd11 Ankrd23 Ankzf1 Arhgap32 Arrdc2 Aspscr1 Atp10d Atp6-ps Atp8b5 Atxn2 B4galnt1
Bex6 Bmp2k Btk Ca12 Cacna1a Cacna2d1 Cactin Capn3 Card11 Carm1 Carnmt1 Cask Caskin2 Ccdc61 Ccnyl1 Ccr2 Cd180 Cd200 Cd59a Cd68 Cdc42bpa Cdc7 Cep128 Cep152 Cep250
Cerkl Cfh Clstn3 Cmah Cmbl Col14a1 Cop1 CYHR1 Cpn1 Dars1 Dipk1a Dmwd Dnah8 Dnmt3l Donson Dstyk Dyrk1a Eda2r Efhd1 Efna2 Eme1 Eps8l3 Erln Fam120a Fbp1
Fbxo45 Fgf2 Fhl4 Fmn2 Fmnl1 Foxk2 Frs3 Furin Fzr1 Glrp1 Gm10401 Gm13827 GM20388 GM20699 Gm20716 Gm5620 Gm8730 Gm9625 Gna12 Golga5 Gpat3 Grb14 Grk2 Gsr Gvin-ps6
H2bc6 Ppox Hdac5 Heph Hipk2 HIST1H2AP Hs6st1 Htatsf1 Htra1 Ifi206 Igfbp7 Itga2 Jmjd7 Kcna3 Kcnh2 Kcnip3 Kcnj2 Kctd13 Kdelr3 Kmt5a Kpna2 Lancl1 Larp1 Lcmt2 Leprotl1
Lgmn Lonrf1 Lrrc8e Lyrm7 Macroh2a1 Magi3 Maneal Mapk7 Marcksl1 Marveld1 Mbd2 Mcat Mettl23 Mex3c Micall2 Milr1 Mlph Mpp4 Mrip-ps Mrpl44 Mtss2 Mtus1 Mycbpap Myo18b Myo5a
Nfyb Nol8 Nprl3 Oasl1 Odad1 Osbp Osmr Otud6b Pacsin1 Paqr9 Pcdhgb6 Pds5a Pign Pigo Pik3ca Pitpnm2 Plac8 Plekha7 Plekhb1 Plekhm2 Ppif Ppp2cb Prkab1 Ptger2 Ptpn13
Qsox1 Rab21 Rab35 Ramp1 Rapgef1 Rbm44 Rcc2 Rcor1 Reps1 Rhox4b Rnf130 Rnpep Rtn4rl1 Ryk Sars2 Scara5 Scarb2 Selenon Sema3a Septin1 Shtn1 Sidt1 Sirt1 Slc11a1 Slc19a1
Slc28a2 Slc6a3 Slk Smad4 Smim5 Snai2 Snx25 Sord Sox6 Speg Spmip7 Spns3 Sppl3 Spry1 Srpk2 Stk25 Stk36 Stpg3 Synm Synpo2 Syt13 Tacstd2 Tbrg4 Tbxa2r Tcf3
Telo2 Tespa1 Tle4 Tmcc2 Tmem116 Tmem94 Tnfrsf11a Trak2 Trim32 Ttk Ttc7b Tuba8 Tubgcp2 Ugt1a7c Usp7 Xkr6 Xpc Ybx3 Zfp1007 Zfp395 Zgrf1 Zhx1 Zmiz2 Zscan21 Zswim5

Gene list: Nociceptive Nerves Haematopoietic Mobilization GSE156449 1
Study: GSE156449
